# CPC006 JHUEM2 6H-dorsomorphin dihydrochloride-10.0

Organism: Homo sapiens
Source: Enrichr library LINCS L1000 Chem Pert
Set type: genes differentially expressed after treatment with a drug or compound
Resource: https://clue.io/

Up-regulated or higher (105):
- APOBEC3A (apolipoprotein B mRNA editing enzyme catalytic subunit 3A)
- NEU2 (neuraminidase 2)
- IDH3A (isocitrate dehydrogenase (NAD(+)) 3 catalytic subunit alpha)
- KIF22 (kinesin family member 22)
- LOX (lysyl oxidase)
- IFI44L (interferon induced protein 44 like)
- MTCL1 (microtubule crosslinking factor 1)
- KAZALD1 (Kazal type serine peptidase inhibitor domain 1)
- LOC100508797
- ATP2B1 (ATPase plasma membrane Ca2+ transporting 1)
- ACAA2 (acetyl-CoA acyltransferase 2)
- NR4A3 (nuclear receptor subfamily 4 group A member 3)
- NR3C1 (nuclear receptor subfamily 3 group C member 1)
- AKAP13 (A-kinase anchoring protein 13)
- NR0B2 (nuclear receptor subfamily 0 group B member 2)
- PRDM2 (PR/SET domain 2)
- NRTN (neurturin)
- NR4A2 (nuclear receptor subfamily 4 group A member 2)
- INO80B (INO80 complex subunit B)
- DNTTIP2 (deoxynucleotidyltransferase terminal interacting protein 2)
- XK (X-linked Kx blood group antigen, Kell and VPS13A binding protein)
- AHCYL2 (adenosylhomocysteinase like 2)
- ADRA1A (adrenoceptor alpha 1A)
- HTR3A (5-hydroxytryptamine receptor 3A)
- LHCGR (luteinizing hormone/choriogonadotropin receptor)
- LDLRAP1 (low density lipoprotein receptor adaptor protein 1)
- NTRK2 (neurotrophic receptor tyrosine kinase 2)
- KBTBD11 (kelch repeat and BTB domain containing 11)
- ITGB4 (integrin subunit beta 4)
- NRXN3 (neurexin 3)
- KIF5B (kinesin family member 5B)
- CYP1A2 (cytochrome P450 family 1 subfamily A member 2)
- KNG1 (kininogen 1)
- DICER1 (dicer 1, ribonuclease III)
- FERMT2 (FERM domain containing kindlin 2)
- CCND2 (cyclin D2)
- P2RY2 (purinergic receptor P2Y2)
- ANAPC5 (anaphase promoting complex subunit 5)
- GCLC (glutamate-cysteine ligase catalytic subunit)
- SEC63 (SEC63 protein translocation regulator)
- HEY1 (hes related family bHLH transcription factor with YRPW motif 1)
- P2RY14 (purinergic receptor P2Y14)
- HUNK (hormonally up-regulated Neu-associated kinase)
- COL4A3 (collagen type IV alpha 3 chain)
- AGPAT5 (1-acylglycerol-3-phosphate O-acyltransferase 5)
- CPNE3 (copine 3)
- PLXNB2 (plexin B2)
- PLEKHH3 (pleckstrin homology, MyTH4 and FERM domain containing H3)
- HAVCR1 (hepatitis A virus cellular receptor 1)
- KAT8 (lysine acetyltransferase 8)
- MRPL24 (mitochondrial ribosomal protein L24)
- NRSN2 (neurensin 2)
- ZNF493 (zinc finger protein 493)
- PGGT1B (protein geranylgeranyltransferase type I subunit beta)
- H2BC8 (H2B clustered histone 8)
- INVS (inversin)
- PTMA (prothymosin alpha)
- ADAM17 (ADAM metallopeptidase domain 17)
- ITGA2B (integrin subunit alpha 2b)
- EID1 (EP300 interacting inhibitor of differentiation 1)
- BAHCC1 (BAH domain and coiled-coil containing 1)
- PRPF18 (pre-mRNA processing factor 18)
- PHC1 (polyhomeotic homolog 1)
- NALF2 (NALCN channel auxiliary factor 2)
- NR0B1 (nuclear receptor subfamily 0 group B member 1)
- PMS2P5 (PMS1 homolog 2, mismatch repair system component pseudogene 5)
- NPAS2 (neuronal PAS domain protein 2)
- IL16 (interleukin 16)
- PLIN3 (perilipin 3)
- COL1A1 (collagen type I alpha 1 chain)
- CYP51A1 (cytochrome P450 family 51 subfamily A member 1)
- KCND3 (potassium voltage-gated channel subfamily D member 3)
- EIF4B (eukaryotic translation initiation factor 4B)
- OSBPL7 (oxysterol binding protein like 7)
- HTR2C (5-hydroxytryptamine receptor 2C)
- TBC1D1 (TBC1 domain family member 1)
- STX1A (syntaxin 1A)
- L1CAM (L1 cell adhesion molecule)
- EI24 (EI24 autophagy associated transmembrane protein)
- PIP4K2A (phosphatidylinositol-5-phosphate 4-kinase type 2 alpha)
- CAD (carbamoyl-phosphate synthetase 2, aspartate transcarbamylase, and dihydroorotase)
- MSX1 (msh homeobox 1)
- AAK1 (AP2 associated kinase 1)
- NR2E3 (nuclear receptor subfamily 2 group E member 3)
- MAP3K7 (mitogen-activated protein kinase kinase kinase 7)
- ITCH (itchy E3 ubiquitin protein ligase)
- BCL7C (BAF chromatin remodeling complex subunit BCL7C)
- IGFALS (insulin like growth factor binding protein acid labile subunit)
- HTR5A (5-hydroxytryptamine receptor 5A)
- HUS1 (HUS1 checkpoint clamp component)
- LOXL1 (lysyl oxidase like 1)
- COPZ1 (coat protein complex I subunit zeta 1)
- CROCCP3 (CROCC pseudogene 3)
- RBCK1 (RANBP2-type and C3HC4-type zinc finger containing 1)
- CMPK1 (cytidine/uridine monophosphate kinase 1)
- ABCC5 (ATP binding cassette subfamily C member 5)
- PRDM4 (PR/SET domain 4)
- IQSEC3 (IQ motif and Sec7 domain ArfGEF 3)
- ULK2 (unc-51 like autophagy activating kinase 2)
- ITGA8 (integrin subunit alpha 8)
- PLA2G2E (phospholipase A2 group IIE)
- ADCY9 (adenylate cyclase 9)
- DTNA (dystrobrevin alpha)
- EPS15 (epidermal growth factor receptor pathway substrate 15)
- MPP3 (MAGUK p55 scaffold protein 3)

Down-regulated or lower (72):
ICAM1 RNH1 FOLH1 CENPC TCERG1 ESRRA APOE GRB10 GTF2E2 LIPA CDC25B BLMH DNAJA3 CCT8 TWF2 PFKL FKBP4 CDHR1 CD84 USP14 TMEM97 AICDA PTK2B HROB ATXN7L1
GCNT3 CEP83 CIB2 AUP1 SATB1 CORO1A CA4 BCL7A TMEM248 CCN2 ATRX KIF14 DEPDC5 DNAH6 HFE GLP2R PSMD2 CHMP6 CASP3 DNAL4 COPZ2 EGFR HSD17B11 IGFBP1 ACAT1
EML3 ADAMTS2 HDAC6 ARHGAP25 DDX19A ASGR2 DMAC2L CRYGC WDR26 HADHB DSG2 AP3S2 FAM163A BNIP3L SPAG7 APOC4 ESPL1 JADE2 DHRS2 ATP2C1 CYP2A7 CRYZL1
